Gene list: DLG4
Species: Homo sapiens
Database: Harmonizome dataset LINCS L1000 CMAP CRISPR Knockout Consensus Signatures
Description: discs, large homolog 4 (Drosophila). This gene encodes a member of the membrane-associated guanylate kinase (MAGUK) family. It heteromultimerizes with another MAGUK protein, DLG2, and is recruited into NMDA receptor and potassium channel clusters. These two MAGUK proteins may interact at postsynaptic sites to form a multimeric scaffold for the clustering of receptors, ion channels, and associated signaling proteins. Multiple transcript variants encoding different isoforms have been found for this gene. [provided by RefSeq, Jul 2008] (NCBI Entrez Gene Database, 1742)
Link: https://ncbi.nlm.nih.gov/gene/1742
Set type: gene perturbation
Association: gene-gene associations by differential expression of gene A following perturbation of gene B
Measurement: gene expression by L1000 assay

Increased expression (249):
CHP1, GNAS, TNFSF10, H1-2, TRIB2, KLF2, PITX3, IL7R, TFPI, CASP10, TM4SF1, UCHL1, DKK1, RGS4, FOLR1, NIBAN1, DHDDS, MAGEA3, BAMBI, LGALS13, CNN3, CPVL, EFNB2, PLBD1, SAT1,
ATF3, ADD3, IFI27, ADI1, SLC4A4, FAM171A1, H2BC12, CRABP1, COL9A2, LGALS3BP, GMPR, LRRC17, H2BC9, DDIT3, HDAC9, IFI44L, CCNB1IP1, IFI6, PLAAT4, ANXA3, TUBB2B, SNHG32, BBOX1, PRKAR2B, ID4,
POLR2D, MCUR1, RRAGD, DPYD, SCD5, GTPBP8, ASS1, DYNLL1, CITED2, LEF1, ABCC4, CXCL10, GLUD1, JAG1, FUT8, CFI, C1orf54, RPL36, AQP3, PELI2, SOD3, ALDH6A1, KLF9, LTF, KLRB1,
IFIT2, DOK5, ACOT9, H2BC5, LIMCH1, KRAS, PBLD, CSRP2, CHAC1, SURF1, RGS5, TSPAN8, GALNT1, CTH, PTGER4, RHOBTB1, SSR3, H2AC6, IL6ST, ADSL, HLA-DQA1, NEDD9, PLAAT3, RSAD2, COCH,
IFIT3, BBX, PDP1, SLC2A3, GNG11, FAM162A, CES1, SMAGP, GPRC5A, ENC1, ADIRF, AKAP12, PRAME, HK2, FGFR3, IFIT5, CHKB, MXI1, SLC16A4, NMU, CDH6, IFI44, TENT5C, RND3, MX2,
KCNJ16, NDUFS4, ZSCAN18, ASNS, MXRA7, SELENBP1, EZR, FRS2, VTCN1, LBH, FCGBP, MAB21L1, EPHA4, CCNI, GALC, FRZB, HNRNPL, COX7B, ADGRF5, KIF2C, VLDLR, RASGRP1, CREM, CXCR4, EGFL6,
CD96, ANK3, DDX10, LPAR1, PRKCQ, NMB, ERAP2, GUCY1A1, FEZ2, ANK2, ATP6V0E2, KRT15, GGT1, IDO1, ICAM2, CD3D, YAP1, AUTS2, XAF1, NDFIP1, PPDPF, COX7A2, IL2RG, PNMA2, S100A11,
KCNJ2, PMAIP1, COXFA4, SERPINB8, ELL2, PIR, PLIN1, PPA1, RELB, NDUFA3, GSPT2, DHRS7, JUND, GCH1, MARCKSL1, RNF19B, APOO, LPAR6, OPHN1, CXCL11, CEACAM6, SUPV3L1, C21orf91, UQCR11, CHST2,
KLF4, SCPEP1, EMP1, CLEC7A, OSBPL9, TOX, NHS, CDKN1A, BTN3A1, PLK2, NELL1, CST7, TWIST1, WARS1, RABGAP1L, LYRM1, IL13RA2, SYT11, STC1, LYPD1, EDN1, UQCRQ, ZIC1, LGALS2, TMSB15A,
PMEL, SYNJ2, DLK1, CFB, MICB, RBMS3, P2RX5, NGRN, CX3CR1, SLC35A3, EIF2S3, ACP3, ACOT13, SHOX2, NR4A2, RPA3, KCNJ8, HPSE, ATP5PD, SLC25A14, OGFRL1, LYN, CTBS, IFIT1

Decreased expression (250):
STK10, MAP7, EEF1A2, TFF3, ZNF589, SNAP25, PCSK1, MAP3K5, QPCT, CXCL5, MFAP5, SPON1, MYO5C, ALDH1A1, ARPP19, GRIA2, ANO1, LPCAT1, PCNA, ESR1, UBR5, RAD23B, PLXNC1, ABHD6, ADAMTS5,
TNS3, TFF1, RAB25, OLFM1, LUM, SORL1, SRSF1, ATXN1, FUS, MMP9, SIRPA, TAGLN, HELLS, OSR2, MREG, FLNA, RPS6KA1, P4HB, FERMT1, SIRT3, RGCC, NFKBIE, CCND2, MGLL, XIC,
SLC39A6, TMEM51, APOD, PLK1, MMP3, HNRNPA0, RFC5, KCNK3, SGMS1, SPARCL1, SLC43A3, XPO7, CCNB1, MYL2, ACTN1, PBX3, AKR7A2, CIT, SLC7A5, NAA50, PEG3, LTBP2, AMMECR1, RAPSN, CLEC11A,
DSP, FEN1, CUX1, RAPGEF4, SPINT2, FDXR, CCNF, TMEM100, DRAM1, EPHB4, ZFP36L2, SLC23A2, CALB1, SLC1A1, COL15A1, HEPH, CACNB2, ROCK2, KRT7, HNRNPM, XYLT1, MCL1, UNG, VPS72, SNRPB,
FTO, CRK, PAEP, JAK1, HNRNPAB, DOCK4, C3, PTGIS, PRPF19, MCM2, INHBA, NAV2, SYT1, HMGB3, NLRP2, MMP2, GRB14, EXOSC4, CCDC47, USP7, HNRNPA2B1, PPFIA1, CD14, PSMD3, CXCL12,
ESRP1, GAS1, DLG5, EIF4A3, TCIM, FXYD6, PPARG, RBM38, KLF10, PYCARD, CCT3, MYBPC1, PPP1CA, ICMT, TCN1, WT1, MEIS1, GGA1, MYH2, FANCL, KMT2A, COL4A2, SPHK1, HSD11B1, INSR,
NNMT, THY1, ANKLE2, SGPP1, MYBL2, FOXL2, SEC61A1, KRT8, ST14, DEPTOR, RARRES1, SLC30A1, PLN, SCRIB, GPSM2, INTS8, PLCL2, BLTP2, KIF20A, NFATC3, TSPAN7, NCF2, SPOCK1, FBXO21, KLHL41,
PLXNB1, EIF3B, CEL, SMARCD2, EMILIN1, CACNA1D, DACH1, LMNB2, PSD3, THBS2, FASN, TBC1D9B, SGCG, CPOX, LXN, REV3L, KPNA2, H1-0, SLC38A1, NCOR2, SFPQ, HS2ST1, C1QTNF3, TNFAIP6, SCGB2A2,
PSMC3, KCTD3, PTPRE, DHRS2, DNAJB6, RPL10, EHD3, SERINC5, HSPA4L, CAPN1, VCAN, ATAD2, DDB1, KCNN4, TFAP2C, CAMP, TBC1D16, SELENOP, DEXI, TESC, ACP5, MYOT, SCAMP5, CA3, ITGAV,
RAD21, CYP2A6, PUF60, RBM26, CALHM2, CYP1B1, PALLD, PLA2G7, HTATIP2, ACTA2, KLF6, CALCA, MAP2K6, HPGD, FDPS, CLDN8, RAN, IL20RA, CCDC86, SMTN, PLCB1, AHNAK, SNX10, CCP110, MCM7
